Organism: Homo sapiens
Source: Harmonizome dataset LINCS L1000 CMAP CRISPR Knockout Consensus Signatures
Set type: gene perturbation
Association: gene-gene associations by differential expression of gene A following perturbation of gene B
Measurement: gene expression by L1000 assay

Increased expression (249):
SSBP2, TM4SF1, LTF, S100A9, S100A8, KRT17, IKBKE, LCN2, ANXA1, CCL20, CXCL8, SERPINA1, SERPINE2, CHI3L1, ATF3, S100P, KRT23, PDGFC, AMIGO2, CYP1B1, KRT14, STC2, GABRP, AKR1C3, TPD52L1,
AKR1B10, KYNU, SLPI, MAGEA3, WT1, PEG10, PLAUR, PTGS2, PLCB1, DLK1, H2AC6, CD69, FTH1, MUC16, ATP6V1D, NDP, ANPEP, VTCN1, LHFPL2, MMP7, GBP2, CD59, PDZK1IP1, LPAR6, RELB,
SAT1, MBOAT7, BAMBI, SERPINB2, RASGRP1, TAX1BP3, TSC22D1, LAPTM4B, S100A12, CFB, DRC9, PERP, BHLHE41, RRAGD, SGMS1, CRISP3, AUTS2, SULT1C2, SCGB1D2, ASNS, PLXNC1, FOSL2, ABCG1, FGG, CXCL10,
PDLIM1, CDKN1A, YPEL5, IL32, TMEM45A, ALOX5, PRAME, DAPK1, RIN2, LEF1, F2RL1, ARHGAP26, GPRC5A, VNN1, TFRC, TUFT1, PHLDA2, PSEN1, PRKCI, IFRD1, GADD45A, LYPD1, APOC1, IQGAP2, HERC6,
SOD2, RNF167, ARHGEF3, MOSPD1, ITGAV, FBXL5, ALB, GCLC, UCHL1, SIK1, RGCC, PBXIP1, SOX9, CD52, SPRR3, TARP, LGALS3, NR4A2, KRT18, LY96, BTG3, SLC7A11, CD9, BST2, GPR137B,
HSPA1A, GPRC5B, TASP1, CITED1, BTF3P11, TVP23B, ENC1, H2BC12, GALNT7, PPFIA1, DEPTOR, BIK, RTP4, KRT7, ALDH1A1, HBD, GPATCH2, RNF6, GRAMD2B, RAB9A, ATP6V0E1, MB, CKM, INPP4B, NOTCH2,
GLIPR1, DUSP2, ABLIM1, APOBEC3G, G6PD, KLHL41, NRIP1, RIT1, HSPH1, TNFAIP2, TNIK, BTBD3, MYB, CXCL5, IL1B, PRSS21, DCT, TTN, IFI44, MYBPC1, TIPARP, CDKN2A, MYO1C, LGALS3BP, CCL5,
PRSS23, IFI44L, VLDLR, WDR41, TPM4, CSTA, JUNB, RALB, SLC16A4, KRT5, DUSP11, ACP5, ZFAND6, IRF2, PIP, FOXG1, ORM1, PON2, ZNF331, GSDME, MEIS2, GLS, S100A4, CPB1, BBOX1,
SMAD3, RNF19B, GNLY, AFP, GCC2, SLC2A3, PANK2, COL6A3, SLC7A5, KRT13, ACSL3, IFIH1, CCDC6, DSP, KLHL24, PSTPIP2, STK26, RAP2B, KMO, S100A11, BEX3, TFEC, IFIT1, BCL2A1, DNAJB6,
SORT1, ITGAM, IL1RN, MARCHF6, PTP4A1, KDELR3, RBKS, VNN2, YME1L1, CD55, VEGFA, BASP1, YARS1, SCGB2A1, SLC38A6, NFE2, MET, GATA6, FGB, PLAAT4, MMP19, SUPV3L1, MOCOS, CHIC2

Decreased expression (250):
CXCL14, BMP4, RGS5, BEX1, PLN, FGFR1, EIF5A, TMT1A, MT1E, DNAJA3, PLK1, EMP2, CXCL12, SNAP25, GNAS, ADH1B, MFAP4, ANXA6, ASCL1, DPT, ACKR3, ASPN, FASN, ARHGEF10, IGFBP5,
COL11A1, FBLN2, CASP2, LSM5, LMO3, ADIRF, FXYD6, HMGCS1, TFF3, SPARCL1, OLFML3, TXNIP, SLIT2, MYH11, RAPGEF5, FABP4, LIG1, STMN2, CYP26B1, TMEM176B, EEF1A2, ZNF423, STK39, XPO7, IFRD2,
MEOX2, SERPINF1, AOC3, MFAP2, FCGBP, MSX1, PRDX2, MFAP5, SPOCK1, ENPP2, MYH10, LPCAT1, CCNB1, OLFM1, WASHC4, PTPRN2, FRZB, C7, ZCCHC24, CHRDL1, P4HB, CALCA, LRP4, COLEC12, HELLS,
CEACAM5, COL9A3, CD93, GMDS, SNRNP25, CARHSP1, PLIN2, APOD, CPVL, APLP1, H1-10, DHFR, KHDRBS3, KBTBD11, MAB21L2, LEFTY1, EPHB2, ANGPTL2, CD36, LAMP5, NCAPD3, TIMP3, PTGIS, MT1M, MEN1,
GLO1, ICMT, MPDZ, FKBP5, IGFBP2, MUC2, HSPB8, PTCH1, SETBP1, MCAM, MAOA, ARL6IP1, GPX3, MMP1, CDC20, MMP3, REEP1, BCHE, PRPH, PTGER3, RNASEH2A, FANCI, SFTPC, BANK1, HLA-DOB,
HIRIP3, U2AF1, PSMC3, HERPUD1, PPARG, GPSM2, JAG2, FBXW7, CACNA2D2, EPHB3, NETO2, MXRA8, PPP3CA, PFKL, EIF2S3, JUN, SLC43A3, TMSB15A, NNMT, EDN3, SORBS3, SMTN, MDFIC, PRC1, CYBA,
NFIB, UNG, AQP1, ETS2, EIF4EBP1, DKK4, CDT1, MGP, NMU, SCAND1, RETREG1, LMNB1, KRT1, SEMA3F, CIT, SELENOW, APIP, HRAS, RPS6KA1, CCL21, ABCA8, SPRY4, BIRC5, ADAMTSL3, NSG2,
FEZ1, HOXC6, SLC39A8, MGAT4B, PCP4, PGAM1, PLSCR4, MYBL2, NPRL2, AXL, NCAPG2, L1CAM, SLIT1, ITIH5, GTSE1, MZT2A, NUDT1, RUVBL1, FST, MTHFD1, RARRES2, MAFB, BLTP2, CDCA3, TLE2,
DDB2, NSD2, CYP2B6, ECM2, TPX2, NRN1, ASRGL1, SEPTIN8, ILK, COMP, MRPL23, LAMA4, ZNF318, E2F2, RET, HS3ST1, GSN, SCRIB, DCXR, SYNE3, ACAT2, SRPX, PLXNA2, CDCA4, CILP,
EPHA3, UBE2S, BARD1, PTTG1, DEGS1, SEMA3G, RDH14, RELN, TGFBR3, PLA2G2A, HOXB6, DPY19L1, KCND3, ACTG2, CFD, COL10A1, HNRNPL, ADAMTS5, DEFA5, LRP8, ZFPM2, CCKBR, ZNF219, FMOD, UQCRC1

Gene set: COMT
catechol-O-methyltransferase. Catechol-O-methyltransferase catalyzes the transfer of a methyl group from S-adenosylmethionine to catecholamines, including the neurotransmitters dopamine, epinephrine, and norepinephrine. This O-methylation results in one of the major degradative pathways of the catecholamine transmitters. In addition to its role in the metabolism of endogenous substances, COMT is important in the metabolism of catechol drugs used in the treatment of hypertension, asthma, and Parkinson disease. COMT is found in two forms in tissues, a soluble form (S-COMT) and a membrane-bound form (MB-COMT). The differences between S-COMT and MB-COMT reside within the N-termini. Several transcript variants are formed through the use of alternative translation initiation sites and promoters. [provided by RefSeq, Sep 2008] (NCBI Entrez Gene Database, 1312)
Link: https://ncbi.nlm.nih.gov/gene/1312
